Organism: Homo sapiens
Source: Harmonizome dataset Tahoe Therapeutics Tahoe 100M Perturbation Atlas
Set type: drug perturbation
Association: gene-drug perturbation associations by differential expression of gene following drug perturbation
Measurement: gene expression by RNA-seq

Increased expression (100):
- NPM1 (nucleophosmin 1)
- PTMA (prothymosin alpha)
- ERRFI1 (ERBB receptor feedback inhibitor 1)
- RPS3 (ribosomal protein S3)
- HNRNPA2B1 (heterogeneous nuclear ribonucleoprotein A2/B1)
- RPS8 (ribosomal protein S8)
- EZR (ezrin)
- RPS6 (ribosomal protein S6)
- TMSB4X (thymosin beta 4 X-linked)
- HSP90AB1 (heat shock protein 90 alpha family class B member 1)
- RPS2 (ribosomal protein S2)
- RPL26 (ribosomal protein L26)
- EIF3A (eukaryotic translation initiation factor 3 subunit A)
- TXNRD1 (thioredoxin reductase 1)
- RAI1 (retinoic acid induced 1)
- HSPA8 (heat shock protein family A (Hsp70) member 8)
- RPL37A (ribosomal protein L37a)
- SET (SET nuclear proto-oncogene)
- RPS12 (ribosomal protein S12)
- CENPF (centromere protein F)
- MT2A (metallothionein 2A)
- MYH9 (myosin heavy chain 9)
- RACK1 (receptor for activated C kinase 1)
- MKI67 (marker of proliferation Ki-67)
- DYNC1H1 (dynein cytoplasmic 1 heavy chain 1)
- MACF1 (microtubule actin crosslinking factor 1)
- RPL35A (ribosomal protein L35a)
- RPL36 (ribosomal protein L36)
- SRGN (serglycin)
- DNAJC5 (DnaJ heat shock protein family (Hsp40) member C5)
- RPL14 (ribosomal protein L14)
- HNRNPH1 (heterogeneous nuclear ribonucleoprotein H1)
- RPS19 (ribosomal protein S19)
- CXCL8 (C-X-C motif chemokine ligand 8)
- UACA (uveal autoantigen with coiled-coil domains and ankyrin repeats)
- RSRC2 (arginine and serine rich coiled-coil 2)
- CNBP (CCHC-type zinc finger nucleic acid binding protein)
- PPP2R2A (protein phosphatase 2 regulatory subunit Balpha)
- GARS1 (glycyl-tRNA synthetase 1)
- BZW1 (basic leucine zipper and W2 domains 1)
- RTN4 (reticulon 4)
- BHLHE40 (basic helix-loop-helix family member e40)
- RPL13A (ribosomal protein L13a)
- SYNCRIP (synaptotagmin binding cytoplasmic RNA interacting protein)
- YBX3 (Y-box binding protein 3)
- KTN1 (kinectin 1)
- SQSTM1 (sequestosome 1)
- YBX1 (Y-box binding protein 1)
- WDR43 (WD repeat domain 43)
- SLC4A7 (solute carrier family 4 member 7)
- RPL18 (ribosomal protein L18)
- EEF1A1 (eukaryotic translation elongation factor 1 alpha 1)
- HNRNPU (heterogeneous nuclear ribonucleoprotein U)
- SERINC1 (serine incorporator 1)
- RPS27A (ribosomal protein S27a)
- RPL37 (ribosomal protein L37)
- HSPA5 (heat shock protein family A (Hsp70) member 5)
- EIF4A2 (eukaryotic translation initiation factor 4A2)
- HDGF (heparin binding growth factor)
- PPP1R15A (protein phosphatase 1 regulatory subunit 15A)
- GOLGA4 (golgin A4)
- PNISR (PNN interacting serine and arginine rich protein)
- AREG (amphiregulin)
- HSPA4 (heat shock protein family A (Hsp70) member 4)
- RPL23 (ribosomal protein L23)
- FLNB (filamin B)
- SCD (stearoyl-CoA desaturase)
- ARRDC3 (arrestin domain containing 3)
- RPL11 (ribosomal protein L11)
- RPL34 (ribosomal protein L34)
- PLK2 (polo like kinase 2)
- BIRC2 (baculoviral IAP repeat containing 2)
- RBM25 (RNA binding motif protein 25)
- TOP1 (DNA topoisomerase I)
- RPL17-C18orf32 (RPL17-C18orf32 readthrough)
- TRIO (trio Rho guanine nucleotide exchange factor)
- TAPBP (TAP binding protein)
- HMGB2 (high mobility group box 2)
- HADHA (hydroxyacyl-CoA dehydrogenase trifunctional multienzyme complex subunit alpha)
- NAP1L1 (nucleosome assembly protein 1 like 1)
- RPL19 (ribosomal protein L19)
- EEF1G (eukaryotic translation elongation factor 1 gamma)
- YWHAE (tyrosine 3-monooxygenase/tryptophan 5-monooxygenase activation protein epsilon)
- RPS18 (ribosomal protein S18)
- PRRC2C (proline rich coiled-coil 2C)
- RSL1D1 (ribosomal L1 domain containing 1)
- MYL6 (myosin light chain 6)
- GIGYF2 (GRB10 interacting GYF protein 2)
- FNIP1 (folliculin interacting protein 1)
- BNIP3L (BCL2 interacting protein 3 like)
- HOOK2 (hook microtubule tethering protein 2)
- UPP1 (uridine phosphorylase 1)
- BRD4 (bromodomain containing 4)
- PNN (pinin, desmosome associated protein)
- LUC7L3 (LUC7 like 3 pre-mRNA splicing factor)
- ZFP36L1 (ZFP36 like 1 zinc finger CCCH-type)
- RPL4 (ribosomal protein L4)
- ERC1 (ELKS/RAB6-interacting/CAST family member 1)
- RPS4X (ribosomal protein S4 X-linked)
- RPS27 (ribosomal protein S27)

Decreased expression (100):
- GAPDH (glyceraldehyde-3-phosphate dehydrogenase)
- VIM (vimentin)
- TP63 (tumor protein p63)
- NFAT5 (nuclear factor of activated T cells 5)
- CD44 (CD44 molecule (IN blood group))
- HSP90B1 (heat shock protein 90 beta family member 1)
- SEMA3A (semaphorin 3A)
- PHLDA1 (pleckstrin homology like domain family A member 1)
- PABPC1 (poly(A) binding protein cytoplasmic 1)
- ERO1A (endoplasmic reticulum oxidoreductase 1 alpha)
- IMMP2L (inner mitochondrial membrane peptidase subunit 2)
- TXNIP (thioredoxin interacting protein)
- CADM2 (cell adhesion molecule 2)
- HMGA1 (high mobility group AT-hook 1)
- EIF2AK2 (eukaryotic translation initiation factor 2 alpha kinase 2)
- PARP14 (poly(ADP-ribose) polymerase family member 14)
- HLA-B (major histocompatibility complex, class I, B)
- ZDHHC14 (zDHHC palmitoyltransferase 14)
- HSP90AA1 (heat shock protein 90 alpha family class A member 1)
- SMURF2 (SMAD specific E3 ubiquitin protein ligase 2)
- RNF213 (ring finger protein 213)
- PSD3 (pleckstrin and Sec7 domain containing 3)
- WARS1 (tryptophanyl-tRNA synthetase 1)
- P4HB (prolyl 4-hydroxylase subunit beta)
- TSC22D1 (TSC22 domain family member 1)
- PDIA3 (protein disulfide isomerase family A member 3)
- DDX60L (DExD/H-box 60 like)
- SP100 (SP100 nuclear body protein)
- SEMA3C (semaphorin 3C)
- GCLM (glutamate-cysteine ligase modifier subunit)
- IL1RAPL1 (interleukin 1 receptor accessory protein like 1)
- VDAC1 (voltage dependent anion channel 1)
- RIGI (RNA sensor RIG-I)
- IFIH1 (interferon induced with helicase C domain 1)
- PLSCR1 (phospholipid scramblase 1)
- RAB7A (RAB7A, member RAS oncogene family)
- ADGRG6 (adhesion G protein-coupled receptor G6)
- IFIT2 (interferon induced protein with tetratricopeptide repeats 2)
- TMEM123 (transmembrane protein 123)
- EEF2 (eukaryotic translation elongation factor 2)
- DPYD (dihydropyrimidine dehydrogenase)
- SERPINA3 (serpin family A member 3)
- TPT1 (tumor protein, translationally-controlled 1)
- FBXO11 (F-box protein 11)
- SLC38A2 (solute carrier family 38 member 2)
- STAT1 (signal transducer and activator of transcription 1)
- PTPN12 (protein tyrosine phosphatase non-receptor type 12)
- ZNF207 (zinc finger protein 207)
- ECE1 (endothelin converting enzyme 1)
- BRWD1 (bromodomain and WD repeat domain containing 1)
- EIF2S3 (eukaryotic translation initiation factor 2 subunit gamma)
- EHBP1 (EH domain binding protein 1)
- PNPT1 (polyribonucleotide nucleotidyltransferase 1)
- RPS24 (ribosomal protein S24)
- HDAC9 (histone deacetylase 9)
- EPHA4 (EPH receptor A4)
- BPTF (bromodomain PHD finger transcription factor)
- PKM (pyruvate kinase M1/2)
- EGR1 (early growth response 1)
- HELZ2 (helicase with zinc finger 2)
- USP34 (ubiquitin specific peptidase 34)
- NUCKS1 (nuclear casein kinase and cyclin dependent kinase substrate 1)
- BICD1 (BICD cargo adaptor 1)
- NF1 (neurofibromin 1)
- GNGT1 (G protein subunit gamma transducin 1)
- COL5A2 (collagen type V alpha 2 chain)
- SLC25A36 (solute carrier family 25 member 36)
- ANKIB1 (ankyrin repeat and IBR domain containing 1)
- NCEH1 (neutral cholesterol ester hydrolase 1)
- RPL36A (ribosomal protein L36a)
- MT1E (metallothionein 1E)
- OAS2 (2'-5'-oligoadenylate synthetase 2)
- GLG1 (golgi glycoprotein 1)
- ZNF217 (zinc finger protein 217)
- PGAP1 (post-GPI attachment to proteins inositol deacylase 1)
- BSG (basigin (Ok blood group))
- LMAN1 (lectin, mannose binding 1)
- MBNL1 (muscleblind like splicing regulator 1)
- GNB1 (G protein subunit beta 1)
- FOXK1 (forkhead box K1)
- MAP1LC3B (microtubule associated protein 1 light chain 3 beta)
- TIMP2 (TIMP metallopeptidase inhibitor 2)
- MYADM (myeloid associated differentiation marker)
- MKLN1 (muskelin 1)
- INTS6 (integrator complex subunit 6)
- TAOK1 (TAO kinase 1)
- CSMD3 (CUB and Sushi multiple domains 3)
- XPO1 (exportin 1)
- RAP2B (RAP2B, member of RAS oncogene family)
- TGM2 (transglutaminase 2)
- SMURF1 (SMAD specific E3 ubiquitin protein ligase 1)
- DTX3L (deltex E3 ubiquitin ligase 3L)
- PTK2 (protein tyrosine kinase 2)
- SMCHD1 (structural maintenance of chromosomes flexible hinge domain containing 1)
- SLC39A10 (solute carrier family 39 member 10)
- PMP22 (peripheral myelin protein 22)
- DENND5B (DENN domain containing 5B)
- ZSWIM6 (zinc finger SWIM-type containing 6)
- WSB1 (WD repeat and SOCS box containing 1)
- GPRC5A (G protein-coupled receptor class C group 5 member A)

Gene list: Clofarabine_MIA PaCa-2
Clofarabine perturbation in MIA PaCa-2 cell line (Tahoe Therapeutics)
